# GSK3A_knockdown_203_GDS4305

Organism: Homo sapiens
Source: Harmonizome dataset GEO Signatures of Differentially Expressed Genes for Kinase Perturbations
Set type: kinase perturbation
Association: gene-kinase associations by differential expression of gene following perturbation of kinase
Measurement: gene expression by microarray

Increased expression (300):
RAB22A, CXCL1, CSF1, TMC5, WSB1, ATF7IP, TARBP2, RAB8B, APBA2, TSGA10, RAB3GAP2, DYNLRB1, FEZ2, GAPVD1, ELMO2, OXSM, ATP5MJ, RPS4X, ADARB1, THPO, HIPK2, GLS, MINDY2, CIAO1, ARID3A,
GTF2E1, PDPK1, RALGAPA1, TRO, MFSD1, CSNK1D, NLK, TOLLIP, PNMA1, USP10, NSG1, RTN4, RANBP6, FRY, LOC389768, CRYBG3, RNF139, TMEM50A, MRPS14, BMX, RAB21, BCL2L2, MYO6, SNHG14, ALPI,
CYBC1, SIGLEC8, GALNT7, ATP6V0A1, APOE, CNPY2, SNX6, ALDH9A1, NAG18, TSPAN2, ZDHHC14, ERP29, DCN, ABCD2, PSMF1, CRHR1, SLC23A2, WDR91, DSTYK, WDR26, ZFAND5, SMPDL3A, RPS3A, KIAA0319L, TTC31,
MTMR3, ARVCF, BIN1, CLSTN1, DNASE1L1, DST, UBE2Q1, KRT35, CRELD1, FIG4, VPS41, CLC, OXLD1, MR1, LUM, NXF2, SUOX, MAGEA1, JAM2, P3H1, IGLJ3, TRAF3IP2, PMS2P1, MAP3K5, CDH1,
ZMAT3, TMCC1, TLR5, CHPF2, FAM8A1, TSPYL4, ALAD, RPS15, GREB1L, ATOH1, CD4, PTCH1, RIMS2, STRA6, ZNF467, ABCC3, SARDH, APPBP2, MAPKAPK5-AS1, TM4SF5, HCG26, IER5, PDE1C, WWTR1, RNF24,
ADAM22, BAX, NAMPT, PEX14, ANGPTL7, C1orf50, CACNB1, TTC3, PNLIPRP1, ARIH1, FBXO42, RPS24, ISG20L2, TRAPPC9, IL17A, TRIOBP, MLC1, FKBP1B, GRAMD1B, NLRP1, UBE2W, UTP3, PBXIP1, ATP6V0E1, MRPL34,
ZNF629, MSX2, R3HCC1, TRIM15, IFFO1, EBF2, KRT85, NPEPPS, TNXB, COG2, SLC4A7, KDM5A, PDZK1, PFKFB2, TNR, PDE4B, TRPC7, ANXA11, SCN2A, RSF1, HLA-C, CAPN3, FBXL12, GADD45A, LAMA2,
CMTM6, ADCY3, BECN1, GPR68, CDC42SE1, TNNI1, RPL27, EFNB2, AP2B1, RAD51B, LINC-PINT, REEP5, PRMT2, C19orf73, CAPN2, WDR37, MMS19, SCHIP1, MTERF4, C10orf95, SLC9A6, SMYD3, DBT, PRSS3P2, TM4SF1,
ADGRG3, ITGA2B, BBS9, UBR5, AGBL5, CDS2, CTDSP2, COQ8B, CEPT1, SLC45A2, FKBP10, COX7A2L, RAB4B, OTC, BRF1, DEFB1, SHROOM2, UBOX5, OR3A2, CD63, PI4KA, MRNIP, LRRC8D, NCOR2, CLIC1,
ST3GAL6, DMXL2, NRP2, PCNX2, CD6, RNASE1, SNX1, ARSD, ADGRE5, RWDD2B, DIO2, JAK1, GLP2R, AP4S1, CPS1, GUCY1A2, NOVA2, FAM110D, SERPINA6, SHFL, ATP6V1H, ARL6IP5, CCDC28A, FLJ21369, EGFR,
PTGFR, CMPK1, ZBTB48, L1CAM, LAPTM4A, SLC5A3, DNAJC16, BMP6, KLHL4, IGSF9B, DNAJB14, TPM1, ZNF771, MAGEL2, AKR1D1, HBE1, F9, HEMK1, LOC440792, NPAS1, CACNB3, RB1CC1, CUTA, UBE4B, PSORS1C1,
HGD, UBQLN3, STAT3, RUNX2, MORF4L1, MYO5A, RFX5, CD47, KIF3B, SLC35H1, ITGB5, YIPF3, OAZ2, MMP24, GATA1, FUT2, KRT13, FBXW11, ADCY7, PHF21A, PCDHA2, CAPZB, CD81, WDR44, NFE2L2

Decreased expression (300):
LDHB, EXOSC9, CCNC, COPS3, MANEA, TUBA1B, NSMCE4A, LSM4, PPIA, MAP3K7, MTHFD2, PHTF1, DNAJB12, LDHA, SYNJ2, ACOT7, MAPK8IP1, HSPA8, LINC01361, TSPAN1, PARP2, MYOZ2, SLC25A4, NGB, BAZ1B,
SULT2A1, KIR3DL2, NAT10, KPNA2, GTF3A, ZNRF4, C9orf40, MTMR9, GGH, TPP2, GLUL, SCYL3, GFUS, DMD, GK, MRE11, H2AZ1, HMCES, BAG5, PRPF31, LAS1L, EIF2B3, HPX, JMJD4, IFRD2,
QRSL1, MAPKAPK5, SRSF2, ZNF365, SPICE1, UNG, EMX2, SSRP1, ACTR3, FKBP4, MRPL58, PITX2, CBX1, UMPS, HSPD1, CWF19L1, NARS2, LBX1, TRPC1, BMPR1A, KRT34, TUBA1C, G0S2, KCNK2, NUDC,
SLC29A1, PDSS1, NUDT1, ZNF696, MLH1, NEMP1, ATP6V0A2, USP12, HOXD1, GGCX, XRCC6, HAT1, IKZF1, MNS1, MAPK6, OTUD7B, ZNF35, ATIC, TCP1, CDKL5, LMNB2, MAPKAPK2, ERO1A, SMU1, PSMA6,
AOC3, BNIP1, TUBB, GNRHR, TAS2R7, MT1HL1, TFAM, AHCTF1, BAG1, WDR74, MPHOSPH9, CAMSAP1, TOMM70, GFI1, NUCLEOLIN, FANCC, BRD7P3, MAPK11, SLC12A4, SLC25A5, EIF4H, COL5A3, TIMM10, TPD52L2, CCR7,
OR10H2, ODC1, EHMT2, PPM1G, SOCS7, DHODH, CFAP69, MIPEP, TMEM97, MARCKSL1, PFAS, FOXC2, ZNF154, PSMG1, TMEM33, MAGEB2, MRTO4, FGF14, TTLL4, UTP6, CSF2, ATXN10, ECPAS, DCPS, PCDHB1,
BTD, APPL1, NOL7, DLST, UBD, XYLB, CENPN, NFYA, FAM174C, DDX5, NUP188, TMEM109, SPCS2, CSE1L, CCT4, TUBB3, HPRT1, NCAPH2, ITGBL1, RAP1A, RRP7A, GMPS, UBA2, TUBB4B, INTS14,
PCNA, NPM1, LRAT, PRKRA, FXYD3, VRK1, LSM5, LYVE1, CCN5, USP39, PAX2, RAD51, PUM3, RAD51C, LSM3, SRSF1, ANGPTL2, HTRA2, PTRH2, PXN, RRP1B, MCM6, NOP56, TTF2, DNAJC8,
ELAVL1, LGMN, ZFHX3, MUS81, PARP8, YWHAQ, HMGN2, MMUT, FOXD3, PRUNE1, HSD17B6, NDUFAB1, AARSD1, LANCL1, CHRNA5, CENPS, LIG3, LARP4, ELN, COQ7, DHRS4, CFTR, ST7, TP63, BMP5,
SNX7, PCDHGB6, DNAJC9, HPR, GSTCD, NSD2, GIGYF2, CFAP298, BICRAL, NLGN1, INSM1, ZNF287, SMS, CETN3, MCMBP, GTPBP4, DDX18, E2F4, GART, NOP14, TBC1D2B, PPDPF, MT1X, PRDX6, SYT13,
GFRA1, EIF5, NUTF2, PSMD14, DENND3, NELFCD, FAM30A, MELK, CD320, MLLT10, ARHGAP11A, RBBP8, EEF1A1, PUS7, KARS1, LRPPRC, PSME3, DDX28, CCT5, WDR55, TIPIN, GPATCH4, LUC7L2, RAD51D, CALD1,
TIMM44, NIPSNAP2, MED7, MUTYH, PAGR1, IPO5, NUP160, LINC00652, MRPL22, ELP5, CLDN18, OSGEP, AMN, SPIB, CEP76, HTR2A, CDC6, PASK, DGCR5, PDE4A, RASL12, ATAD2, PPP1R8, HLCS, PTPRF

Study: GDS4305
Link: http://www.ncbi.nlm.nih.gov/geo/query/acc.cgi?acc=GDS4305
